Organism: Homo sapiens
Source: Enrichr library LINCS L1000 Chem Pert Consensus Sigs
Set type: genes differentially expressed after treatment with a drug or compound
Resource: https://maayanlab.cloud/sigcom-lincs/#/Download

Up-regulated or higher (247):
ABAT ACKR3 ADGRG6 AFF1 AGR2 AKR1C1 AKR1C2 AKR1C3 ALCAM ALDH1A1 ALDH1A3 ALDH2 ALDH3A1 ANO1 ANXA4 ANXA6 APOBEC3G APOD APOL1 AQP3 ARMCX1 ASXL2 ATP2A3 AXL BAD
BARD1 BAZ2A BAZ2B BCL2A1 BEX4 BPIFA1 BTG2 C1S C3 CA12 CASK CASP10 CBLB CCDC92 CCL20 CCL5 CD8A CDKN1A CEMIP2 CFB CHD9 CHRDL1 CHST15 CNN1 CNOT4
COBLL1 COL4A2 COMP CPE CREB3L2 CX3CR1 CXCL12 CXCL14 CYBA CYFIP2 CYP1B1 DAPK1 DBN1 DDIT4 DDX3Y DEPTOR DIPK1A DKK1 DNAJC12 DRAM1 DSP DUSP1 DUSP4 EEF1AKMT3 EIF1AY
ELOVL2 ENPP1 EPCAM ERBB2 ESR1 FADS1 FAM117A FAM171A1 FBLN2 FGF13 FRZB FUT8 GALNT6 GAS2 GBE1 GNAS GOLPH3L GPX7 GSTM3 GUSB HEY1 HGSNAT HLA-DOB HLA-DQA1 HMG20B
HS2ST1 HSD17B7 HSPA6 HSPG2 IFI16 IFIH1 IFNGR2 IFRD2 INHBA IRS1 ISG15 ISG20 ISYNA1 ITGA6 KDM5D KLF2 KLHDC2 KRCC1 KRT14 KRT15 LAMC1 LGALS3BP LPAR6 LRP10 LTB
LTF LYN MBD2 MDM2 MFAP5 MIA MINDY1 MSLN MSMB MST1 MUC5AC MUC5B MX1 MX2 MYH10 MYH11 MYL6B MZB1 NINJ1 NME4 NOTCH2NLA NPIPB3 NPRL2 NR2F2 NR3C1
NUAK1 OLFML3 ORAI3 OSBPL9 OXTR PDCD4 PDGFA PDGFC PDLIM4 PENK PIK3IP1 PIP PLAAT4 PLOD2 PLXDC1 POU2AF1 PPP2R3A PTGIS PYCARD QPRT RBPMS REEP1 RFX5 RNF103 RNF43
RPS27L RPS4Y1 RRAGD SCG5 SCGB1D2 SCGB2A1 SCGB2A2 SCUBE2 SERPINA1 SERPINA3 SERPINE2 SERPINF1 SFRP1 SGSM2 SH3BGRL SH3TC1 SKAP2 SLC16A4 SLC1A4 SLC46A3 SOCS1 SORBS2 SP100 SP140L SPHK1
SST STAT6 STATH STC2 STOM STXBP2 SULT1A1 SULT1A2 SYNM TBC1D9 TBL1X TCF7 TCN1 TESC TFF1 TFPI TGFA TGFB1I1 TGFBI THBS2 TIMM17B TIMP3 TMEM131 TMEM131L TMEM140
TNFAIP8 TNFSF13 TNIP1 TPBG TPSAB1 TRIM22 TSPAN31 TSPYL5 TXNIP UCHL1 UCP2 USP11 USP7 VCAM1 VGLL4 VOPP1 VTCN1 WDR13 WFDC2 YPEL5 ZBTB38 ZMYM2

Down-regulated or lower (245):
LRRN3, XK, OLR1, PTN, FABP5, HEPH, DLD, CHEK1, ATAD2, GRIA2, MKNK1, ILF2, ASS1, EPN2, CDO1, DDX3X, HSPA5, GNA11, STAR, NCAM1, SLC1A3, MAP7, EPB41L4B, PDGFRA, COL1A2,
IGF2BP3, SPINK1, CCNB2, ZNF468, PLEKHM1, CLIP2, PTGER4, PLS3, TOMM34, KIF4A, CLCA4, CHI3L1, CST6, CCT5, SERPINB5, FZD5, TYRP1, RPP40, RND3, ANK2, MAP3K5, LCP1, LOX, LMNB1, SRD5A1,
BAALC, TRIP13, ZNF586, BANK1, PDCD6, HDHD5, CARTPT, LUM, SPRY2, APLP2, GJA1, AQP4, S100A2, RBM34, LIMCH1, MID1IP1, RGL1, POLR1E, SCG2, PRKCA, FAH, SEH1L, SRP9, RGCC, ACSL1,
ARHGAP32, SMC1A, PKM, CANX, HPGD, TKTL1, RFC2, PID1, CDKN3, CANT1, SLC1A1, PLA2G2A, STXBP6, GPM6A, LGALS4, SORL1, FCN3, CALB2, PITX1, CLNS1A, SKP2, PANK3, GSTT2, RNF128, PSAT1,
MRPS16, TUBB3, DNM3, CHN1, SDC4, HOPX, UNG, TOP2A, ALOX5AP, PODXL, PTGER2, EHD3, NOL11, FGFR2, CEP55, PLK1, MS4A4A, KLK6, AOX1, RAD21, NFASC, BCAT1, WLS, PHLDA2, TBX3,
TUBB4B, SPINK2, COLEC11, VSIG4, ASNS, F3, DUSP12, LMO3, DHRS2, RAB11A, RIN2, MAGEA1, PCSK1, F13A1, EREG, BUB1, MCL1, TPGS2, DSTN, DFFB, ENAH, BRIX1, SLC25A32, KIF20A, GAP43,
CHAC1, DLGAP5, NFIB, RHOBTB3, DOCK9, CKS1B, P3H2, AUTS2, GFAP, MAGEA3, HNRNPAB, CHGB, CSRP2, MTERF3, NMU, SNCAIP, ABLIM1, EMP1, DIRAS3, SUB1, CAV2, TOMM20, HGF, RAD23B, TFRC,
MGST3, LIMA1, EPHA3, CDC42, KPNA2, HAPLN1, NCAPD3, PUM3, PRUNE2, PI3, MMP19, UTP18, COQ8A, TTK, SLPI, CD163, FIS1, AKR7A2, PROS1, MAGEA12, BAG5, DROSHA, PCOLCE2, UBE3C, ASAP2,
NAE1, ENPP2, ADAMTS1, PAK1IP1, PRKAR2B, MAGEA6, ACP1, ECI2, ANP32A, TACSTD2, NUSAP1, CRP, CLEC5A, TAGLN2, NELL2, NDUFS6, MRTO4, CXADR, FAM107A, KLK10, REXO2, LGALS3, KRT20, SLC26A2, NEK2,
NUP85, TBC1D31, SNRPD1, TYW2, KCNK3, CCN3, SET, CLU, CPB1, FOXG1, DRC9, AK1, GALNT3, CCNA2, TMEM100, S100A8, PEA15, ZIC1, DDX10, TMPRSS2

Set: Monobenzone
